# Profiling Diptoindonesin G-Treated Mda-Mb-231 GSE148100 1

Organism: Mus musculus
Source: Enrichr library RNAseq Automatic GEO Signatures Mouse
Set type: genes differentially expressed between conditions of a GEO RNA-seq study

Up-regulated or higher (250):
Slc2a1, Gm8952, GM20721, Enox1, Dlgap4, Cdc42bpa, Cd44, Sbf2, Ptpn12, Stt3b, Ktn1, Runx2, Pten, Phlda1, Tanc2, Notch2, Card10, Wdr1, Exoc6b, Tnfrsf21, Sms, Map4, Fndc3b, Map4k4, Septin9,
Itga6, Itga3, Atrx, Rock2, Gm11814, Frmd4a, Nxn, Sh3kbp1, Slc39a10, Gm16459, Snd1, Aspm, Tenm3, Kpna4, Ank2, Srgap2, Anxa11, Tbc1d5, Bag3, Pam, Fam120a, Syncrip, Nek6, Gm18980, Actn1,
Alcam, Capn2, Agap1, Pkp4, Slc7a5, Ube2d3, Ywhaz, Timp3, Gls, Rabgap1l, Anxa2, Hdgf, Anxa1, Faf1, Bbx, Tkt, Pkm, Tsc22d1, Ptprm, S100a10, Cap1, Nfe2l3, Hnrnpr, Usp34, Med13l,
Mvp, Actg1, Mapkap1, Bmp4, Nog, Fut8, Hif1a, Gphn, Cited2, Phkb, Flna, Pds5b, Niban2, Fn1, Axl, Mbnl2, Rasal2, Col4a1, Ankrd28, RP23-419K14.11, App, Galnt7, Nav2, Dock1, Adam10,
Erc1, Eif4g3, Gm7856, Trio, Cdh11, Pdgfc, Diaph3, Tbl1xr1, Limch1, Sf3b1, Hnrnpk, Stag1, Ccn1, Tpm1, Arid1b, Col7a1, Atp2b1, Itfg1, Vim, Lrba, Tln1, Nrp1, Dst, Sema3c, Efna5,
Lrig1, Hnrnpa3, Myh9, Ptprg, Plk1, Tead1, Ap2b1, Akt3, Adora2b, Nhs, Msn, Erbin, Crim1, Ptk2, Lamc1, Col5a1, Ext1, Gm8399, Qki, Irs1, Utrn, Nr3c1, L1cam, Ugcg, Zmiz1,
Gm14676, Gnai2, Msi2, Dhx15, Top2b, Serpine1, Flnb, Mylk, Col4a2, Marcks, Smad3, Klf6, Bcar3, Anxa6, Tgfb2, Dock7, Csde1, Tiparp, Plekha5, Actn4, Kif20a, Prkca, Adk, Ptprk, Pabpc1,
Actg-ps1, Ppp1r12a, Lrrc41, Tenm2, Itgb1, Plec, Cav1, Tcf12, Actr3, Jun, Pparg, H1f0, Tmsb4x, Clic1, Ctnna1, Hnrnpu, Dlg1, Slc2a3, Myh14, Sms-ps, Edil3, Satb2, Lmna, Actb, Cdc20,
Ascc3, Chst11, Exoc4, Hnrnpa2b1, Spats2l, Uxs1, Jarid2, Mbnl1, Fzd2, Ccdc80, Zeb2, Prss23, Trib2, Ccny, Cask, Myc, Samd4, Tpm4, Vcl, Lamb1, Hpcal1, Rsrc1, Capzb, Col13a1, Plk2,
Loxl2, Ccn2, Svil, Rasa1, Pard3, Ube2e2, Gm15725, Nedd4l, Dazap1, Ppp3ca, Fbxo32, Picalm, Asap1, Ets1, Ube2e3, Septin7, Col12a1, Plod2, Loxl4, Dpyd, Myof, Sptbn1, Ehbp1, Thbs1, Nr2f2

Down-regulated or lower (250):
Aars1, Abca2, Abca5, Adgrb2, Adipor1, Alas1, Ap2s1, Apbb1, Aplp1, Asf1b, Asns, Atad2, Atf4, Atf5, Atp6v0b, Atp6v1e1, Atp8b2, Brca1, Brd2, Brpf3, Camk1, Camk2g, Camta2, Canx, Cbx4,
Ccne2, Ccp110, Ccpg1, Cdc25a, Cdc45, Cdh24, Cdk2, Cdkn1a, Cdkn2c, Cdr2l, Celf6, Celsr2, Chac1, Chrnb1, Chuk, Cks1b, Clcn7, Clk1, Clk3, Clspn, Cnih2, Cntnap1, Commd4, Crem, Csrp2,
Cstf3, Cyp26b1, Dad1, Ddit4, Dennd4b, Dmpk, Dnajb9, Dnajc9, Dnm1, Dpf1, Dpm1, Dtl, Dtx3, Dusp1, E2f1, E2f8, Ebf4, Eif1, Eif2s2, Eml6, Eno2, Eprs1, Erp29, Fads2, Fam171a2,
Fanci, Fen1, Fkbp5, Foxm1, Fth1, Gadd45a, Gars1, Glod4, Gm15544, Gm21988, Gm5841, Gm7334, Gnas, Gnpda1, Gpr137, Gpt2, H2az1, Hells, Hoxb9, Hoxc6, Hspa9, Idh3a, Ift25, Ints7, Ipo13,
Itpr3, Josd1, Junb, Kansl3, Klhl23, Lig1, Lin54, Lmbrd2, Lonp1, Lrp4, Lrrc8a, Lsm3, Ltap1, Lyset, Man2a2, Marcksl1, Mars1, Mastl, Mcm2, Mcm4, Mdh1, Mea1, Mepce, Mid1ip1, Mlh1,
Mllt11, Mrc2, Mthfd2, Mybl2, Myo19, Nek9, Nemp1, Nfe2l1, Nxf1, P2rx4, Pagr1a, Parp2, Parp6, Paxbp1, Pck2, Pcna-ps2, Pdlim3, Peli1, Plagl2, Plcg1, Plekhh3, Plppr2, Pogk, Pold3, Pole,
Polr2a, Ppif, Ppil3, Ppp5c, Prkaca, Pkd1, Psat1, Psmc3ip, Psmc5, Psmc6, Psmd3, Rad51c, Rassf1, Rbbp8, Rdh10, Pan2, Rfc2, Rfc3, Rfc5, Rhbdd2, Rhof, Rnasek, Rnf103, Rnf167, Rnf19b,
Rnf41, Rnf6, Rpa1, Rpp25, Rragd, Rrm1, Rrm2, Rtn3, Sars1, Sat1, Scamp4, Sec23b, Senp1, Septin8, Sfn, Shmt2, Sirt1, Slbp, Slc1a4, Slc25a5, Slc29a1, Slc30a5, Slc39a1, Slc39a7, Slc41a1,
Slc6a9, Slf2, Smc1a, Smcr8, Smg9, Srcap, Srsf10, Ssx2ip, Strip2, Supt16, Supt6, Syngap1, Tbc1d2b, Terf2, Tex30, Tfdp1, Timeless, Tipin, Tmem222, Tnpo2, Top3a, Topors, Tpd52l2, Tspan3, Tspyl2,
Tti1, Tuba4a, Tubg1, Tubg2, Txlna, Txnip, Ube2t, Ubr7, Ulk3, Upf1, Urod, Usp1, Vars2, Vldlr, Vps18, Blm, Wdr81, Wnk4, Xbp1, Yars1, Zbtb21, Zfp768, Zfp872, Zfyve1, Zswim8

Study: GSE148100
